Organism: Homo sapiens
Source: Harmonizome dataset NIBR DRUG-seq U2OS MoA Box Gene Expression Profiles
Set type: drug perturbation
Association: gene-drug perturbation associations by differential expression of gene following drug perturbation
Measurement: gene expression by RNA-seq

Increased expression (141):
- RPL18A (ribosomal protein L18a)
- C19orf33 (chromosome 19 open reading frame 33)
- RPL28 (ribosomal protein L28)
- RPL18 (ribosomal protein L18)
- RPS11 (ribosomal protein S11)
- RPLP1 (ribosomal protein lateral stalk subunit P1)
- RPS9 (ribosomal protein S9)
- RPS15 (ribosomal protein S15)
- RPS19 (ribosomal protein S19)
- RPL37A (ribosomal protein L37a)
- SERF2 (small EDRK-rich factor 2)
- RPLP2 (ribosomal protein lateral stalk subunit P2)
- MYL6 (myosin light chain 6)
- RPL36 (ribosomal protein L36)
- COX8A (cytochrome c oxidase subunit 8A)
- RPL38 (ribosomal protein L38)
- MRPL13 (mitochondrial ribosomal protein L13)
- FAU (FAU ubiquitin like and ribosomal protein S30 fusion)
- COX6B1 (cytochrome c oxidase subunit 6B1)
- RPS18 (ribosomal protein S18)
- RPL13A (ribosomal protein L13a)
- RPS3 (ribosomal protein S3)
- CST3 (cystatin C)
- GPX4 (glutathione peroxidase 4)
- C12orf57 (chromosome 12 open reading frame 57)
- RPS10 (ribosomal protein S10)
- RPS21 (ribosomal protein S21)
- NNMT (nicotinamide N-methyltransferase)
- MZT2B (mitotic spindle organizing protein 2B)
- ETHE1 (ETHE1 persulfide dioxygenase)
- SSR4 (signal sequence receptor subunit 4)
- SELENOM (selenoprotein M)
- KRT17 (keratin 17)
- PHPT1 (phosphohistidine phosphatase 1)
- RPL37 (ribosomal protein L37)
- RPS27 (ribosomal protein S27)
- UBA52 (ubiquitin A-52 residue ribosomal protein fusion product 1)
- RPS16 (ribosomal protein S16)
- MT2A (metallothionein 2A)
- UQCR11 (ubiquinol-cytochrome c reductase, complex III subunit XI)
- NDUFB7 (NADH:ubiquinone oxidoreductase subunit B7)
- RPL15 (ribosomal protein L15)
- MT1E (metallothionein 1E)
- POLR2L (RNA polymerase II, I and III subunit L)
- TIMP1 (TIMP metallopeptidase inhibitor 1)
- RPS29 (ribosomal protein S29)
- S100A2 (S100 calcium binding protein A2)
- PFDN5 (prefoldin subunit 5)
- RABAC1 (Rab acceptor 1)
- BLOC1S1 (biogenesis of lysosomal organelles complex 1 subunit 1)
- ROMO1 (reactive oxygen species modulator 1)
- TSTD1 (thiosulfate sulfurtransferase like domain containing 1)
- NAA38 (N-alpha-acetyltransferase 38, NatC auxiliary subunit)
- TAGLN (transgelin)
- TMSB10 (thymosin beta 10)
- LGALS1 (galectin 1)
- RPL19 (ribosomal protein L19)
- RPL8 (ribosomal protein L8)
- ZNF90 (zinc finger protein 90)
- RPL34 (ribosomal protein L34)
- SNRPD2 (small nuclear ribonucleoprotein D2 polypeptide)
- DDTL (D-dopachrome tautomerase like)
- HCFC1R1 (host cell factor C1 regulator 1)
- UBC (ubiquitin C)
- UXT (ubiquitously expressed prefoldin like chaperone)
- GSTP1 (glutathione S-transferase pi 1)
- ATOX1 (antioxidant 1 copper chaperone)
- RSL24D1 (ribosomal L24 domain containing 1)
- TMEM258 (transmembrane protein 258)
- RPL35 (ribosomal protein L35)
- NDUFA2 (NADH:ubiquinone oxidoreductase subunit A2)
- NENF (neudesin neurotrophic factor)
- RPL10A (ribosomal protein L10a)
- VPS28 (VPS28 subunit of ESCRT-I)
- COX5B (cytochrome c oxidase subunit 5B)
- BCL7C (BAF chromatin remodeling complex subunit BCL7C)
- SCAND1 (SCAN domain containing 1)
- TMEM256 (transmembrane protein 256)
- NDUFA11 (NADH:ubiquinone oxidoreductase subunit A11)
- ZNHIT1 (zinc finger HIT-type containing 1)
- SELENOW (selenoprotein W)
- COX7C (cytochrome c oxidase subunit 7C)
- RPL41 (ribosomal protein L41)
- RPS2 (ribosomal protein S2)
- MICOS13 (mitochondrial contact site and cristae organizing system subunit 13)
- RPL7A (ribosomal protein L7a)
- RPS25 (ribosomal protein S25)
- MRPL14 (mitochondrial ribosomal protein L14)
- RPS15A (ribosomal protein S15a)
- RPL35A (ribosomal protein L35a)
- YIF1A (Yip1 interacting factor homolog A, membrane trafficking protein)
- ALKBH7 (alkB homolog 7, RNA demethylase)
- RPL30 (ribosomal protein L30)
- GUK1 (guanylate kinase 1)
- BOLA2B (bolA family member 2B)
- RPL31 (ribosomal protein L31)
- RPS17 (ribosomal protein S17)
- ECI1 (enoyl-CoA delta isomerase 1)
- ABHD14B (abhydrolase domain containing 14B)
- NT5C (5', 3'-nucleotidase, cytosolic)
- IFITM3 (interferon induced transmembrane protein 3)
- RBP1 (retinol binding protein 1)
- BLVRB (biliverdin reductase B)
- TPM2 (tropomyosin 2)
- TMEM160 (transmembrane protein 160)
- MIEN1 (migration and invasion enhancer 1)
- FAAP20 (FA core complex associated protein 20)
- CIAO2B (cytosolic iron-sulfur assembly component 2B)
- RPL27 (ribosomal protein L27)
- IFITM2 (interferon induced transmembrane protein 2)
- MRPL52 (mitochondrial ribosomal protein L52)
- MYL12B (myosin light chain 12B)
- SELENON (selenoprotein N)
- RPL22L1 (ribosomal protein L22 like 1)
- FIS1 (fission, mitochondrial 1)
- UBXN1 (UBX domain protein 1)
- NDUFA13 (NADH:ubiquinone oxidoreductase subunit A13)
- MZT2A (mitotic spindle organizing protein 2A)
- RPS7 (ribosomal protein S7)
- COX6A1 (cytochrome c oxidase subunit 6A1)
- NDUFA3 (NADH:ubiquinone oxidoreductase subunit A3)
- ARL2 (ARF like GTPase 2)
- PEX14 (peroxisomal biogenesis factor 14)
- S100A9 (S100 calcium binding protein A9)
- FKBP2 (FKBP prolyl isomerase 2)
- COX4I1 (cytochrome c oxidase subunit 4I1)
- ERGIC3 (ERGIC and golgi 3)
- MVP (major vault protein)
- NDUFA7 (NADH:ubiquinone oxidoreductase subunit A7)
- IER3 (immediate early response 3)
- LSM7 (LSM7 homolog, U6 small nuclear RNA and mRNA degradation associated)
- UBB (ubiquitin B)
- MYL2 (myosin light chain 2)
- CCDC167 (coiled-coil domain containing 167)
- NDUFB11 (NADH:ubiquinone oxidoreductase subunit B11)
- RPL29 (ribosomal protein L29)
- YIF1B (Yip1 interacting factor homolog B, membrane trafficking protein)
- AKR1A1 (aldo-keto reductase family 1 member A1)
- CD59 (CD59 molecule (CD59 blood group))
- CISD3 (CDGSH iron sulfur domain 3)
- MDK (midkine)

Decreased expression (27):
LPIN1, HNRNPAB, RNPS1, KTN1, RRM2, LRRC37B, RNF11, ELAC2, SUMO2, YWHAH, SLC25A22, XPO5, ZCCHC17, U2SURP, TFG, CEBPB, PGK1, ILF3, ARL4A, TMOD3, ATP6V1A, PEF1, PREB, SPAG1, SSRP1,
TAF9, PER3

Gene list: BC-36-PL31_10uM
Dose=10uM, Idelalisib, lipid kinase inhibitor;Phosphatidylinositol 3-Kinase delta (PI3Kdelta) Inhibitors targeting PIK3CD (Novartis, 11625818)
Link: https://pubchem.ncbi.nlm.nih.gov/compound/11625818
